Organism: Homo sapiens
Source: Enrichr library LINCS L1000 Chem Pert
Set type: genes differentially expressed after treatment with a drug or compound
Resource: https://clue.io/

Up-regulated or higher (70):
CDC14B PDE4A ADH5 HDGFL3 NKAPD1 RFX5 AMPD2 BAHD1 BCLAF1 ENPP1 EIF4B ADRA2B COLGALT2 RAP1GAP SIRT3 ARRB2 ZC3H7B ADGRB1 PMPCA ABCC6 PNLIPRP2 AAGAB PDGFA AURKA CST6
BIRC2 HLA-DRA DNPH1 DNTTIP2 NR2F6 CAPRIN1 PRDX6 ASGR2 WASHC3 APC2 ELAVL4 NUP93 GINS1 HEY1 CDC40 CTNS LMO4 ERAL1 EPHA3 MPC2 AASS ELSPBP1 FGA KNOP1 AGL
RAB11FIP2 ANXA11 COL4A3 PAF1 AMPD1 DMPK HNRNPH2 ABCC8 AAK1 ITGB3 STX1A APMAP ANKRD12 CSDE1 ALMS1 MMP1 GRN UTP14A DPY19L2P2 CDC42EP1

Down-regulated or lower (52):
PPWD1, SLC27A3, ZNHIT6, COPZ1, SYNRG, FASTKD5, SLC29A1, HTR5A, HS3ST1, BATF, CHRNG, ELAC2, INHBE, CACYBP, MVB12B, NR0B2, ACOT11, ZNHIT2, RNF34, TCF20, CDH3, CREB1, CYSLTR2, DSG2, ZNF783,
CDK1, DTNA, HAVCR1, CBFA2T2, IL13RA1, DYRK2, INVS, GMNN, IPO9, FGFR2, ITGB4, IFT74, ADA, AOX1, NOX1, ARHGAP25, CORO1A, TM4SF1, ZNHIT3, RACK1, XPO7, CTF1, TIMM9, ZNF79, VEGFA,
NR0B1, VPS26C

Set: CPC006 A673 6H-uk 356618-10.0
